Organism: Homo sapiens
Source: Harmonizome dataset NIBR DRUG-seq U2OS MoA Box Gene Expression Profiles
Set type: drug perturbation
Association: gene-drug perturbation associations by differential expression of gene following drug perturbation
Measurement: gene expression by RNA-seq

Increased expression (103):
- RPS18 (ribosomal protein S18)
- KRT17 (keratin 17)
- TIMP1 (TIMP metallopeptidase inhibitor 1)
- C19orf33 (chromosome 19 open reading frame 33)
- S100A6 (S100 calcium binding protein A6)
- RPL15 (ribosomal protein L15)
- TMSB10 (thymosin beta 10)
- GRN (granulin precursor)
- C11orf24 (chromosome 11 open reading frame 24)
- CST3 (cystatin C)
- RPS14 (ribosomal protein S14)
- SAA4 (serum amyloid A4, constitutive)
- PRAF2 (PRA1 domain family member 2)
- CSRP1 (cysteine and glycine rich protein 1)
- INSL4 (insulin like 4)
- CCL4L2 (C-C motif chemokine ligand 4 like 2)
- GPC1 (glypican 1)
- MYL2 (myosin light chain 2)
- RPS27 (ribosomal protein S27)
- PDLIM4 (PDZ and LIM domain 4)
- GSDMD (gasdermin D)
- CRYAB (crystallin alpha B)
- CUEDC1 (CUE domain containing 1)
- SCAND1 (SCAN domain containing 1)
- RPL18A (ribosomal protein L18a)
- MT1E (metallothionein 1E)
- RPL28 (ribosomal protein L28)
- RABAC1 (Rab acceptor 1)
- CCL4 (C-C motif chemokine ligand 4)
- CCL3 (C-C motif chemokine ligand 3)
- C6orf15 (chromosome 6 open reading frame 15)
- NNMT (nicotinamide N-methyltransferase)
- MS4A15 (membrane spanning 4-domains A15)
- NR4A2 (nuclear receptor subfamily 4 group A member 2)
- FST (follistatin)
- APEH (acylaminoacyl-peptide hydrolase)
- UBA52 (ubiquitin A-52 residue ribosomal protein fusion product 1)
- ELOB (elongin B)
- VGF (VGF nerve growth factor inducible)
- ZYX (zyxin)
- MVP (major vault protein)
- KRT75 (keratin 75)
- SPCS1 (signal peptidase complex subunit 1)
- SSR4 (signal sequence receptor subunit 4)
- CXCL8 (C-X-C motif chemokine ligand 8)
- OLFML3 (olfactomedin like 3)
- PSORS1C1 (psoriasis susceptibility 1 candidate 1)
- SDC4 (syndecan 4)
- ZNF90 (zinc finger protein 90)
- PPIC (peptidylprolyl isomerase C)
- PHC2 (polyhomeotic homolog 2)
- PHPT1 (phosphohistidine phosphatase 1)
- COX6B1 (cytochrome c oxidase subunit 6B1)
- NAA10 (N-alpha-acetyltransferase 10, NatA catalytic subunit)
- FAU (FAU ubiquitin like and ribosomal protein S30 fusion)
- TNIP1 (TNFAIP3 interacting protein 1)
- ECH1 (enoyl-CoA hydratase 1)
- PRR20E (proline rich 20E)
- IL6 (interleukin 6)
- IER3 (immediate early response 3)
- NAT14 (N-acetyltransferase 14 (putative))
- IGFBP5 (insulin like growth factor binding protein 5)
- SMIM29 (small integral membrane protein 29)
- GPSM1 (G protein signaling modulator 1)
- IKZF2 (IKAROS family zinc finger 2)
- NAGLU (N-acetyl-alpha-glucosaminidase)
- RPS15 (ribosomal protein S15)
- FUOM (fucose mutarotase)
- RPS5 (ribosomal protein S5)
- CRTAP (cartilage associated protein)
- CORO1B (coronin 1B)
- LINC02762 (long independently transcribed non-coding RNA 2762)
- TRAF1 (TNF receptor associated factor 1)
- MRPL36 (mitochondrial ribosomal protein L36)
- COMTD1 (catechol-O-methyltransferase domain containing 1)
- TRIM47 (tripartite motif containing 47)
- PAXX (PAXX non-homologous end joining factor)
- LY6E (lymphocyte antigen 6 family member E)
- CD59 (CD59 molecule (CD59 blood group))
- ASIC1 (acid sensing ion channel subunit 1)
- ZNF593 (zinc finger protein 593)
- POLR2L (RNA polymerase II, I and III subunit L)
- VPS28 (VPS28 subunit of ESCRT-I)
- NDUFA3 (NADH:ubiquinone oxidoreductase subunit A3)
- FIBP (FGF1 intracellular binding protein)
- DNAI1 (dynein axonemal intermediate chain 1)
- RPL37A (ribosomal protein L37a)
- RNASEK (ribonuclease K)
- RNF145 (ring finger protein 145)
- MMACHC (metabolism of cobalamin associated C)
- CPA4 (carboxypeptidase A4)
- MICALL1 (MICAL like 1)
- MZT2A (mitotic spindle organizing protein 2A)
- DMBT1 (deleted in malignant brain tumors 1)
- TAF10 (TATA-box binding protein associated factor 10)
- ECI1 (enoyl-CoA delta isomerase 1)
- SQSTM1 (sequestosome 1)
- COPS8 (COP9 signalosome subunit 8)
- ZBED11 (zinc finger BED-type containing 11)
- CCL2 (C-C motif chemokine ligand 2)
- SCRN2 (secernin 2)
- CSF2 (colony stimulating factor 2)
- EDC3 (enhancer of mRNA decapping 3)

Decreased expression (65):
CLPTM1L ID1 JPT1 COL1A1 MYEOV TUBA1B TPM1 ANXA8L1 RBM3 KTN1 DNAJB2 TXNL4A PSMD2 LDHA GSPT1 DHRS2 COTL1 SERPINE1 URGCP-MRPS24 QSER1 EIF3C PSMD8 SCX PSMB5 ZNF467
CHCHD2 SIVA1 CDK4 HNRNPD TAFA5 ANAPC11 FOXS1 SH3PXD2A EIF3I ENO1 PRELID1 HACD3 MRPL14 RPL22L1 SAMD11 PMF1-BGLAP SNX5 NME1-NME2 TAGLN2 KRT10 PDCD5 GADD45B PTMA ANP32B CREB3L1
EIF4G2 CAV1 EEF1A1 DNAJC5 SMARCB1 TFDP1 CCT6A VPS72 RPS26 HNRNPA2B1 NCOA3 PDLIM1 MTCH1 MTF2 PSMB7

Gene list: AD-51-SS86_1uM
Dose=1uM, Ack1 inhibitor 37, ACK tyrosine kinase inhibitor targeting TNK2 (Novartis, 11684994)
Link: https://pubchem.ncbi.nlm.nih.gov/compound/11684994
